Organism: Homo sapiens
Source: CM4AI KOLF21J CRISPRi Gene Perturbation Atlas, Harmonizome

Up-regulated genes (203):
ABCA4, ABCC9, ADGRF5, AKAIN1, ANKEF1, ANKK1, ANKRD20A1, APOC2, ARX, ASPSCR1, BCO1, BIRC3, C19orf67, C1orf232, C2orf78, C4orf33, C5AR2, C6, C7, CAMK2B, CAPSL, CARS2, CCDC157, CCN6, CCND1,
CD163, CD180, CD3D, CFAP107, CFAP184, CGB7, CHST3, CKS2, CLCA1, CLXN, COLQ, CPLANE2, CPLX3, CPN2, CPO, CREB3L3, CRTC3, CSNK2A2IP, CST4, CX3CR1, CYBB, CYBC1, DMRT2, DMRTC2, DPEP2NB,
DUSP14, DXO, EDN3, EMC4, ETF1, F2RL3, F5, FABP9, FAM178B, FAM246C, FBLN2, FBXL13, FBXL8, FBXO47, FCGR2B, FER, FGF6, FOXG1, GAD2, GAL3ST2, GIMAP2, GK3, GPBAR1, GPN1, GPR26,
GPR85, H4C14, HAND1, HAS3, HK2, HR, HRG, HRH4, HSPA6, IL17REL, IQCC, IRF1, IRF6, IRF8, ISL1, KCNC2, KCNK16, KIAA1755, LMOD3, LPAR5, MAB21L4, MAGED4, MAGED4B, MED13L, MNX1,
MRPL13, MRPS18B, MS4A15, MSLN, MSX2, MYF6, MYL10, NANOG, NECTIN4, NEUROD1, NKX6-1, NME4, NOTCH2NLB, NPAP1, NT5DC3, NUDT21, NUTM2B, OPRK1, OR2L2, OR4D10, OR9A4, P2RY13, PAM16, PAPOLB, PCDH7,
PCDHA2, PCDHA7, PCLAF, PDE1B, PF4V1, PIH1D1, PLA2G4E, PLVAP, POLR3K, POTEF, PPA1, PRR23A, PRR23E, PRR29, PSG9, PTGFR, PUSL1, PYHIN1, RAB41, REEP2, RIMS4, RNASE6, RPA4, RPL36A, RPS19BP1,
RPS3A, RTL9, SARDH, SCN10A, SELENOF, SERPINA11, SHISA2, SHKBP1, SIX2, SLC10A5, SLC22A16, SLC22A9, SLC25A35, SLC45A2, SLC50A1, SLC9A2, SLX1B, SMAD3, SMIM47, SOX18, SPATA45, SRD5A2, STAC, STMND1, TAS2R1,
TAS2R50, TCTN3, TDP1, TEX36, THEM5, THSD8, TLE7, TMEM176B, TMEM244, TMPRSS11A, TNFRSF14, TPSG1, TRAPPC1, TROAP, TRPM2, TTC36, TTLL8, TXNDC8, UGT2B4, USP26, VWA3B, WNT2, ZC3H11B, ZDHHC3, ZMYND15,
ZNF80, ZNG1B, ZP2

Silenced gene: MAP3K4
